# BRD-K73453061

Organism: Homo sapiens
Source: Harmonizome dataset LINCS L1000 CMAP Chemical Perturbation Consensus Signatures
Set type: small molecule perturbation
Association: gene-small molecule associations by differential expression of gene following small molecule perturbation
Measurement: gene expression by L1000 assay

Increased expression (3):
- GAPDH (glyceraldehyde-3-phosphate dehydrogenase)
- MAP7 (microtubule associated protein 7)
- SPINT1 (serine peptidase inhibitor, Kunitz type 1)

Decreased expression (2):
- DCUN1D4 (defective in cullin neddylation 1 domain containing 4)
- MAMLD1 (mastermind like domain containing 1)
